LJP009 HCC515 24H-PF 573228-3.33
Homo sapiens, Enrichr library LINCS L1000 Chem Pert

Set type: genes differentially expressed after treatment with a drug or compound
Resource: https://clue.io/

Up-regulated or higher (38):
LEPR, ADAMTS1, BMP2, SLPI, APBB2, MSLN, WFDC2, DCLK1, CADPS2, ADIRF, SPRED2, CARMIL1, ADAMTS5, MFAP5, SELENBP1, HNMT, CPB1, FOLR1, NEBL, GPX2, CMAHP, AKR1C2, PYCARD, STK26, PIGB,
CSTA, FKBP1B, SNAI2, MME, FN1, AKR1C3, CAPN1, SYT1, TSPAN8, FMO1, ENPP2, BICC1, HAPLN1

Down-regulated or lower (32):
A2M, ACTA2, BTG3, CADM1, CCDC86, CCND2, CDC42, CHIC2, COL15A1, CPM, GPATCH8, GUSBP11, IFI6, IGHM, IGL, IGLJ3, IGLV3-19, ITGA6, KDM3A, LMO4, MMD, MYBL1, NETO2, NIBAN1, PHLDA1,
PNMA8A, RIN3, RRS1, STEAP1, TMEM158, VCAN, VGLL4
